Organism: Rattus norvegicus
Source: Enrichr library Drug Perturbations from GEO
Set type: genes differentially expressed after treatment with a drug or compound
Resource: http://www.ncbi.nlm.nih.gov/geo/

Up-regulated or higher (330):
Abca8a, Abi2, Abr, Actn4, Amd1, Anks1b, Anp32e, Anxa11, Apbb1, Aplp1, Apod, App, Arhgap39, Arpc1a, Arpc3, Arpc4, Atp1a1, Atp1b2, Atp2b1, Atp2b3, Atp5f1a, Atp5f1b, Atp5po, Atp6v0d1, Atp6v1a,
Atp6v1b2, Atp6v1c1, Atrnl1, Bag5, Bcas1, Bcat1, Bhlhe41, Bin1, Bsn, Btg1, C3, Cab39, Cacna2d1, Cadps, Calm2, Camk2b, Cbx6, Ccdc47, Cck, Cd74, Cdk17, Cdo1, Cebpb, Cend1, Cert1,
Chga, Chgb, Chmp2a, Chst1, Ckb, Clptm1, Clstn1, Cltc, Cnih2, Commd3, Commd8, Copa, Cops6, Cops8, Cox6c, Cox8a, Coxfa4, Cryab, Csrp1, Ctbp1, Ctsb, Ctsd, Cxxc5, Dcaf12, Dgcr2,
Dlgap1, Dnajc6, Dnm1, Dock4, Dpysl2, Dusp1, Dusp3, Dync1i1, Dync1i2, Eid1, Eif1b, Eif3e, Eif4g3, Eno1, Eno2, Fahd1, Fbxl5, Foxj3, Gaa, Gabra1, Gabra5, Gabrb1, Gabrg2, Gcc2, Glo1,
Gnai2, Gnl3l, Got1, Got2, Gpc1, Grin2c, Grina, Gsta1, Hacd3, Hdgfl2, Hepacam, Hgs, Hif1a, Hnrnpab, Hnrnpk, Hras, Hspa4, Hspa5, Htra1, Idh2, Ildr2, Ilf2, Inf2, Irf2bp2, Isca1,
Itih3, Itm2b, Itpka, Itpr1, Itprid2, Kcna2, Klf9, Klhl2, Krr1, Lhx2, Lmbrd1, LOC100364467, Trnp1, Micos13, LOC363306, Rhou, LOC683751, Lrp12, Lrrc58, Lrrc8d, Lrrn2, Mal, Map1a, Map2k1, Mark2,
Mex3b, Micos10, Micu3, Mlf2, Mobp, Mog, Mrfap1, Mrpl55, mt-Co1, Mtarc2, Myh10, Naca, Nap1l5, Napa, Napb, Ncdn, Ndufa1, Ndufa2, Ndufb11, Ndufb3, Ndufb6, Ndufs7, Nebl, Nefh, Nefl,
Nefm, Nell2, Nme2, Npepps, Nrn1, Nsg1, Ntrk2, Nub1, Olig1, Ostm1, Otub1, Paqr8, Park7, Pcdhga1, Pcp4, Pcsk1n, Pdpk1, Peli1, Picalm, Pitpna, Pkm, Plcxd2, Plekhb1, Plekhb2, Plekhg5,
Plk2, Pls3, Polr2g, Ppp2r2b, Ppp3ca, Ppp3r1, Prdx2, Prepl, Prkcz, Prrc2a, Prune2, Psap, Psmb1, Psmb2, Psmb7, Ptma, Ptp4a3, Ptpn11, Ptprn, Ptprs, Pygb, R3hcc1, R3hdm1, Rab10, Rabac1,
Rchy1, Bmerb1, Rab5if, Cracdl, Cracd, Nbea, Rhob, Rnaset2, Rnf182, Rogdi, Rpl18, Rpl22l1, Rpl37, Rplp0, Rps10, Rps15a, Rps18, Rps20, Rps3, Rsrp1, RT1-Da, Rtca, Rtcb, Ryr2, Sarnp,
Sc5d, Scn1b, Scn2a, Scn3b, Selenop, Sephs2, Septin4, Sh3bp5, Shroom2, Skil, Slc12a5, Slc17a7, Slc22a17, Slc24a2, Slc25a12, Slc25a4, Slc30a3, Slc38a2, Slc6a15, Snhg11, Snn, Sphkap, Spry2, Srp14, Sst,
Stk32c, Stmn1, Stmn4, Strn3, Stub1, Sugt1, Sult4a1, Synj1, Syp, Syt4, Taok1, Tax1bp1, Tbpl1, Tecr, Tfg, Tmcc2, Tmem14a, Tmem150c, Tmem178a, Tmem59, Tmem9b, Tmsb10, Tomm70, Trak1, Trappc6b,
Trim2, Tspan3, Tspyl4, Tubb4a, Tvp23a, Txn1, Ube2s, Ubl3, Uchl1, Uqcc2, Uqcrb, Uqcrfs1, Usp54, Vcp, Vdac1, Vdac3, Vgf, Vmp1, Vps29, Vta1, Wasf1, Wipf3, Wscd1, Yjefn3, Ywhae,
Ywhag, Ywhah, Zbtb18, Zfp330, Zfp219

Down-regulated or lower (270):
Stip1 Gnas Nubpl Itfg1 Tomm22 Coch G3bp2 Rps12 Morc3 Eif3i Hbb-b1 Uqcr11 Eef2 Wars1 Tma7 Ptn Eif4a2 Otud5 PMF31 Arxes1 Uba3 Rps17 Fus Hypk Plagl1
Mrpl53 Jazf1 Ube3al1 Ndufa3 Rpl35 Hspe1 Sem1 Rexo2 Snap25 mt-Nd1 Gas7 Rpl26 Apoe Atg13 Rab2a Xbp1 Foxg1 Rcn2 Rpl17 LOC257642 Mocs2 Ndufs1 Ppia Mmd Egr1
Map1lc3a Zcchc18 Ndufb4 Dmtn Crym Cnrip1 mt-Cytb Marf1 Rpl9 Golm2 Cacna2d3 Arhgap33 Rpl6 Sdcbp Lcmt1 Ddit4 Trio Zfta Dab2 Tmem47 Nptx1 Cops9 Rps15 Sgk1 Maob
Fam171b Lum Dynll2 Pde2a Myef2 Clu Gpx1 Hmgcs1 Rps19 Pcbd2 Pdgfra Zcchc12 Hspa12a Rps29 Plcg1 Tmem50b Hnrnpl Calm1 Map2 Khdrbs3 Ndufa6 Mgst3 Pgrmc1 Bcap31 Alcam
Nedd8 Sccpdh Adissp Klhl5 Ube2o Gabra2 Plp1 Flot1 Plcxd3 Iqsec3 Uchl3 Mapre2 Slc13a4 Rpl32 Aarsd1 Prnp Coa8 Ogn Saraf Ubald1 Nckap1 Sugp2 Uba52 Ndrg2 Ran
Rps8 Chd3 Errfi1 Atp5pf Sar1b Irgq Pitrm1 Erh Srp19 Pdia3 Crip2 Eef1a1l2 Polr2l Lmo4 Atp5mc3 Lxn Ugp2 Cdh22 Gprasp2 Lix1 Oxct1 Fip1l1 Rnf180 Tuba8 Moxd1
Rps2-ps42 C1qbp Rpl21 Adgrg1 Rpl5 Mrps21 Pdcd10 Fth1 Hsp90b1 Prkcb Ndufs8 Phactr1 Rpl27a mt-Co2 Efnb3 Selenow Rps21 Focad Atp1a2 Rpl30 Hivep2 Bcap29 Meg3 Tubb2b Rnase4
Slc6a20a Zwint Ggh Rpl37a-ps12 Ppp1cc Mfge8 Tubb2a Pcbp1 Nat8f3 Bloc1s2 Gjb2 Luc7l2 Ptbp2 Ndn Akap19 Nnat Susd4 Sae1 Sub1 Ly6h S100b S1pr1 Ttr Sod1 Ppfia3
Hspa8 Hsd17b12 Cd81 Sptan1 Eif3f Atp6v1h S100a13 Gprasp1 Opcml Scg2 Nptn mt-Nd3 Uqcrc2 Cpne7 Dcn Rnf115 Dpp7 Gstm5 Vim Snx25 Ptprn2 Ndufc2 Aass Enpp2 Csnk2a1
Igfbp2 Tent4b Tbcb Rbbp4 Sparcl1 Mrps33 Snx3 Washc3 Srp9 Thtpa Gpr37l1 Fbxo11 Cse1l Rpl8 Mgp Mprip Rpl22 Ddx5 Ddost Pdia6 Tril Aars1 Ctxn1 Ap2m1 Idh3a
Rpl12 mt-Nd2 Nts Sdc4 Tuba1c Med9 Fbxo41 Slc7a11 Scpep1 Bola2 Celf5 Fabp7 Ubb Neurod6 Sostdc1 Ndrg4 Klhl9 Tp53bp2 Cct4 Lyrm1

Set: pioglitazone DB01132 rat GSE20219 sample 2795
Study: GSE20219
